# CLK1

Organism: Homo sapiens
Source: Harmonizome dataset CM4AI KOLF21J CRISPRi Gene Perturbation Atlas
Set type: gene perturbation
Association: gene-gene perturbation associations by differential expression of gene A following perturbation of gene B
Measurement: gene expression by RNA-seq

CDC-like kinase 1. This gene encodes a member of the CDC2-like (or LAMMER) family of dual specificity protein kinases. In the nucleus, the encoded protein phosphorylates serine/arginine-rich proteins involved in pre-mRNA processing, releasing them into the nucleoplasm. The choice of splice sites during pre-mRNA processing may be regulated by the concentration of transacting factors, including serine/arginine rich proteins. Therefore, the encoded protein may play an indirect role in governing splice site selection. Multiple transcript variants encoding different isoforms have been found for this gene. [provided by RefSeq, Jun 2009] (NCBI Entrez Gene Database, 1195)

Increased expression (284):
SLC6A19, NOL3, GPR20, TNIP3, HCRTR2, SLC39A4, UBE2U, GCKR, POSTN, ABCG5, NOTUM, CACNG1, C1orf146, SIRPB1, HYAL3, CYB5R5, SLC5A8, GPR52, SLC26A4, OR5B12, PI15, GNLY, CELF6, HCRTR1, UGT1A8,
TM4SF5, HORMAD1, EDDM3A, LCN12, MROH6, ARSH, TLDC2, TECTA, PANO1, MIXL1, ERAP2, TPH1, EIF2S1, ANKRD30B, LKAAEAR1, C5orf46, GALNT5, TP53INP2, CYBRD1, YY2, NUDT17, COPZ2, NPIPA5, LRRC63, MRO,
ATOH7, PRDM16, SLC39A12, GYS2, ITIH2, SLC22A9, IL17B, GJA9, TMDD1, GPAT3, GNGT2, YIPF7, PNLIPRP2, MYH7, DUSP9, SRGN, FMO3, TMPRSS4, TNFSF8, GRAP, PCP4L1, SELENON, DERPC, SPMIP3, PVALEF,
C20orf204, AKAIN1, TMEM272, GLYATL1B, GSTT4, TSBP1, TAFA3, JAML, AJM1, GASK1B, SPATA22, LY6H, ABCA9, DAO, CFAP99, TMIE, WDR38, PRB3, KLHL31, SCRG1, HDC, ZNF98, ARHGDIB, SEC61G, PLVAP,
LIX1, ULBP3, GATA2, PARVG, PRDM7, RNF183, DLK1, PGA3, C3, PGLYRP1, KCNT1, IL5, NPIPB9, C10orf67, NDRG1, OXER1, ERICH6, EMP1, DRD5, C2CD4D, C2CD4B, NUPR1, MCCD1, CTCF, RRH,
CHI3L2, ANKS4B, KLK14, MLIP, ADAM2, GOLGA6C, ITGAM, WFDC5, GRIN1, OR56A4, RABGGTA, RAD51AP2, AQP6, HHATL, CRYBB3, NR2C2AP, FAM222A, ANKRD63, UGT2B10, KLK6, SIRPG, NMBR, GPRC6A, MGP, GBX1,
PPP1R27, FKBP1A, TEX26, ADRA2A, ZNF835, GOLGA8N, OR52N2, RAD9B, ZFP41, LGALS14, GCGR, HK3, CHIT1, PRR35, VSTM1, MXRA5, NT5DC4, LRRC3, GPR61, PGR, CISH, CD27, LYPD5, PHACTR3, SULT1C3,
SLC24A4, AGR2, MAGEB17, KPNA7, SDSL, EPX, HSF4, PPP1R3C, TGM1, ABCA10, TECRL, LAMP3, TLCD2, ZNF471, TMEM156, AKR1A1, POTEE, SPNS3, NUTM2B, GNG8, ANXA1, PCDHGB1, TIGIT, KCNK3, TM2D1,
ALAS2, DNAH8, CNTF, CNIH4, PRAP1, SLC10A4, MPPE1, RBM3, MYH2, LRRC39, IFI27, CFAP54, ME3, ALDH1A2, KDM4D, PSMB1, SLC22A16, MYL7, BTBD19, CDC26, PHF21B, FTO, ZNF621, MAP2K5, FAM13C,
C1QTNF12, NIPSNAP2, TRPT1, ZNF551, H1-1, RBM24, SFN, TEFM, TNK1, CTDNEP1, ZNF566, HINT1, DOCK8, KIAA1217, PCNP, RPL32, DENND5B, GALNT18, YWHAQ, CAMK4, FAM177A1, KLHL36, TCEAL1, NOL9, DCAKD,
UNC80, VPS26A, RAB9A, FGFR4, TINF2, UBE2D2, SPRTN, C1orf115, GTF3C4, HIVEP3, RPS3A, TOMM40, CD164, CADM2, GET1, EIF4B, PDXK, BEST1, HSF1, PIM3, NSL1, POLR2A, MRS2, TBL1X, RRP9,
FAM229B, CANX, PSMD1, ANKRD18A, ID1, SRXN1, PAK4, LGI2, COX6A1

Decreased expression (147):
- LYG1 (lysozyme g1)
- GTF2A2 (general transcription factor IIA subunit 2)
- CFAP141 (cilia and flagella associated protein 141)
- SNAI2 (snail family transcriptional repressor 2)
- CHD4 (chromodomain helicase DNA binding protein 4)
- CYP26A1 (cytochrome P450 family 26 subfamily A member 1)
- TMEM121 (transmembrane protein 121)
- TRPV4 (transient receptor potential cation channel subfamily V member 4)
- GABRA4 (gamma-aminobutyric acid type A receptor subunit alpha4)
- SHISA3 (shisa family member 3)
- KCTD4 (potassium channel tetramerization domain containing 4)
- FRZB (frizzled related protein)
- LRRC32 (leucine rich repeat containing 32)
- ARL11 (ARF like GTPase 11)
- DNAJC28 (DnaJ heat shock protein family (Hsp40) member C28)
- IFI16 (interferon gamma inducible protein 16)
- GPER1 (G protein-coupled estrogen receptor 1)
- TTC36 (tetratricopeptide repeat domain 36)
- GLRA1 (glycine receptor alpha 1)
- BMP8B (bone morphogenetic protein 8b)
- GLUD2 (glutamate dehydrogenase 2)
- PPARG (peroxisome proliferator activated receptor gamma)
- PIWIL4 (piwi like RNA-mediated gene silencing 4)
- STARD6 (StAR related lipid transfer domain containing 6)
- ASIC1 (acid sensing ion channel subunit 1)
- LEKR1 (leucine, glutamate and lysine rich 1)
- SLC2A5 (solute carrier family 2 member 5)
- GTF2IRD2 (GTF2I repeat domain containing 2)
- UNC5CL (unc-5 family C-terminal like)
- ALX1 (ALX homeobox 1)
- GLYCTK (glycerate kinase)
- TNFRSF1B (TNF receptor superfamily member 1B)
- RXFP1 (relaxin family peptide receptor 1)
- PROKR1 (prokineticin receptor 1)
- ARAP2 (ArfGAP with RhoGAP domain, ankyrin repeat and PH domain 2)
- CD7 (CD7 molecule)
- GJA4 (gap junction protein alpha 4)
- FER1L6 (fer-1 like family member 6)
- PIGA (phosphatidylinositol glycan anchor biosynthesis class A)
- TEX101 (testis expressed 101)
- UCMA (upper zone of growth plate and cartilage matrix associated)
- SIAH3 (siah E3 ubiquitin protein ligase family member 3)
- JARID2 (jumonji and AT-rich interaction domain containing 2)
- GDPD4 (glycerophosphodiester phosphodiesterase domain containing 4)
- ZNF750 (zinc finger protein 750)
- CD200R1 (CD200 receptor 1)
- SRSF11 (serine and arginine rich splicing factor 11)
- MAT1A (methionine adenosyltransferase 1A)
- NANOGP8 (Nanog homeobox retrogene P8)
- DST (dystonin)
- PPHLN1 (periphilin 1)
- HPD (4-hydroxyphenylpyruvate dioxygenase)
- PTRH1 (peptidyl-tRNA hydrolase 1 homolog)
- CCDC171 (coiled-coil domain containing 171)
- DCDC2B (doublecortin domain containing 2B)
- DXO (decapping exoribonuclease)
- ST7 (suppression of tumorigenicity 7)
- BRIP1 (BRCA1 interacting DNA helicase 1)
- TRNP1 (TMF1 regulated nuclear protein 1)
- CDC42EP1 (CDC42 effector protein 1)
- HFE (homeostatic iron regulator)
- GPC1 (glypican 1)
- TRAF5 (TNF receptor associated factor 5)
- TCF7L2 (transcription factor 7 like 2)
- DPPA2 (developmental pluripotency associated 2)
- CES2 (carboxylesterase 2)
- GTPBP10 (GTP binding protein 10)
- MAP1S (microtubule associated protein 1S)
- FBXW7 (F-box and WD repeat domain containing 7)
- GRK6 (G protein-coupled receptor kinase 6)
- TIMM23 (translocase of inner mitochondrial membrane 23)
- COG8 (component of oligomeric golgi complex 8)
- MORN3 (MORN repeat containing 3)
- KLC3 (kinesin light chain 3)
- FAT2 (FAT atypical cadherin 2)
- TMEM81 (transmembrane protein 81)
- PPP1R36 (protein phosphatase 1 regulatory subunit 36)
- PCDHGA1 (protocadherin gamma subfamily A, 1)
- TM4SF18 (transmembrane 4 L six family member 18)
- SIX5 (SIX homeobox 5)
- HIBCH (3-hydroxyisobutyryl-CoA hydrolase)
- TMEM144 (transmembrane protein 144)
- ZNF428 (zinc finger protein 428)
- ARHGAP19 (Rho GTPase activating protein 19)
- EPS15 (epidermal growth factor receptor pathway substrate 15)
- CEP55 (centrosomal protein 55)
- USP43 (ubiquitin specific peptidase 43)
- OLFML2A (olfactomedin like 2A)
- GADD45GIP1 (GADD45G interacting protein 1)
- FMO5 (flavin containing dimethylaniline monoxygenase 5)
- SPDYE1 (speedy/RINGO cell cycle regulator family member E1)
- CAPRIN2 (caprin family member 2)
- RGS9 (regulator of G protein signaling 9)
- HOMEZ (homeobox and leucine zipper encoding)
- EFR3A (EFR3 homolog A)
- MYO1D (myosin ID)
- OBSCN (obscurin, cytoskeletal calmodulin and titin-interacting RhoGEF)
- RIN3 (Ras and Rab interactor 3)
- BTN3A2 (butyrophilin subfamily 3 member A2)
- CFAP44 (cilia and flagella associated protein 44)
- HILPDA (hypoxia inducible lipid droplet associated)
- FERMT3 (FERM domain containing kindlin 3)
- KBTBD7 (kelch repeat and BTB domain containing 7)
- TRAIP (TRAF interacting protein)
- HRAS (HRas proto-oncogene, GTPase)
- RNFT1 (ring finger protein, transmembrane 1)
- BST1 (bone marrow stromal cell antigen 1)
- RBM26 (RNA binding motif protein 26)
- CRAMP1 (cramped chromatin regulator 1)
- SYBU (syntabulin)
- ARIH1 (ariadne RBR E3 ubiquitin protein ligase 1)
- ADCY10 (adenylate cyclase 10)
- ZNF175 (zinc finger protein 175)
- MANEAL (mannosidase endo-alpha like)
- HIF3A (hypoxia inducible factor 3 subunit alpha)
- PLXDC1 (plexin domain containing 1)
- ZNF470 (zinc finger protein 470)
- RASA4B (RAS p21 protein activator 4B)
- STT3A (STT3 oligosaccharyltransferase complex catalytic subunit A)
- HRH3 (histamine receptor H3)
- ADGRL4 (adhesion G protein-coupled receptor L4)
- AP4E1 (adaptor related protein complex 4 subunit epsilon 1)
- OSBPL10 (oxysterol binding protein like 10)
- CENPA (centromere protein A)
- COX10 (cytochrome c oxidase assembly factor heme A:farnesyltransferase COX10)
- FJX1 (four-jointed box kinase 1)
- BOD1L1 (biorientation of chromosomes in cell division 1 like 1)
- NIF3L1 (NGG1 interacting factor 3 like 1)
- B3GALT1 (beta-1,3-galactosyltransferase 1)
- MYO1B (myosin IB)
- NXF1 (nuclear RNA export factor 1)
- PAPOLG (poly(A) polymerase gamma)
- RALYL (RALY RNA binding protein like)
- RAD50 (RAD50 double strand break repair protein)
- SLC15A2 (solute carrier family 15 member 2)
- SLC51A (solute carrier family 51 member A)
- IKBKE (inhibitor of nuclear factor kappa B kinase subunit epsilon)
- PAQR4 (progestin and adipoQ receptor family member 4)
- FRS2 (fibroblast growth factor receptor substrate 2)
- NME3 (NME/NM23 nucleoside diphosphate kinase 3)
- KLF7 (KLF transcription factor 7)
- FER (FER tyrosine kinase)
- LRRC45 (leucine rich repeat containing 45)
- HELZ2 (helicase with zinc finger 2)
- E2F2 (E2F transcription factor 2)
- VWCE (von Willebrand factor C and EGF domains)
- DNAH3 (dynein axonemal heavy chain 3)
